CPD001 MCF7 6H-clotrimazole-10.0
Homo sapiens, Enrichr library LINCS L1000 Chem Pert

Set type: genes differentially expressed after treatment with a drug or compound
Resource: https://clue.io/

Up-regulated or higher (27):
ABHD2, ADH5, ALG8, AP1M2, ARHGAP35, ASMT, ATP2A3, CASKIN2, CASP10, CCDC22, DPYD, EXTL1, GAR1, GFAP, GPATCH1, HHEX, IGFBP1, LYN, NTRK2, PPP2R3C, PSMC6, SGF29, SPX, TFAP2A, TNFRSF25,
USP14, WDR26

Down-regulated or lower (29):
CHML TXNRD1 PLPBP ATP2C1 IL16 TAX1BP1 SERPINA6 PRY COPS7B KHDRBS3 GOLGB1 GOSR2 HUS1 NPAS2 CAPG NRG1 ASB4 TAF6 MAU2 ATP2B2 CCNC CHRNA5 LIMCH1 HUNK HBS1L
KIAA0319L JADE2 KAT7 ERVMER34-1
